# Gene-1 Aeg-1 Cooperate Hepatocarcinogenesis GSE61875 1

Organism: Mus musculus
Source: Enrichr library RNAseq Automatic GEO Signatures Mouse
Set type: genes differentially expressed between conditions of a GEO RNA-seq study

Up-regulated or higher (250):
9930111J21Rik1, A1cf, Aacs, AC132444.1, Acaca, Adam4, Adamdec1, Adamts13, Adamts9, Adgrf5, Adgrl4, Adh7, Ago3, Amotl1, Ampd3, Angpt2, Apoc2, Apoc2l, Aqp1, Arap3, Arhgap22, Arhgap31, Arhgap32, Arid2, Arid5b,
Asrgl1, Atp2b4, Atp6v1g2, Atp7a, B4galt5, Banp, Bmp6, Bmpr2, Bnc2, Brd10, C3ar1, Camsap2, Capg, Capza1, Ccbe1, Ccr1, Cd207, Cd3d, Cd63, Cd80, Cd83, Cdh19, Cdk14, Cebpg, Cep95,
Chpt1, Cnmd, Cnr2, Col24a1, Col27a1, Colec10, Cox5b-ps, Creb1, Crebl2, Cttnbp2nl, Cyb5b, Cyp4a30-ps, Cyp4b1, Daam1, Dchs1, Dcn, Dipk2a, Dll4, Dnah5, Dnajb14, Dpp8, Dsg1c, Dsg2, Dusp11, Ednrb,
Efnb2, Elovl6, Erdr1x, Esm1, Fam174b, Far1, Fbln5, Fcer2a, Fcgr2b, Fgd5, Flt4, Fmo3, Fmo5, Gabbr1, Gdf3, Ggta1, Gid4, Glipr1, Gm14399, Gm14403, Gm14416, Gm14421, GM14548, Gm15931, GM21833,
Gm2420, Gm28042, Gm7281, Gm7887, Gm8941, Gmfb, Gnaz, Gpnmb, Gpr137b, Grb10, Gsk3b, Gsta1, Gstm3, H2-T27, Hcar2, Hcn3, Hecw2, Hipk2, Hsd3b2, Hspa12a, Htra3, Hykk, Id4, Ids, Ino80d,
Itga10, Itpkb, Kank4, Kdr, Klhl3, Lama4, Lilra6, Lpxn, Lrat, Lrp6, Lrrc28, Ltbp4, Lyz2, Macf1, Map3k14, Mapt, Matk, Mims1, Mmp12, Mmp13, Morc4, Mrc1, Mrpl48-ps, Ms4a7, Mtap,
Mtcl2, Mterf1a, Myl12b, Mylk3, Nat8, Ncoa3, Ndufaf4, Nlgn3, Notch4, Nrgn, Ntn1, Oit3, Onecut1, Osmr, P4ha1, Papln, Pcdhgc3, Pcnx1, Pdgfb, Pdgfra, Pik3cg, Pin4-ps, Plppr5, Plxna4, Plxnd1,
Poglut3, Poln, Ppp1r15b, Prelp, Prkaa2, Prkch, Ptch1, Ptpn7, Ptprb, Ptprj, Raph1, Rasal2, Rasgrp3, Rbm6, Rcan1, Rcan2, Rell2, Reln, Robo4, Rock2, RP23-179K7.3, Rpl23a-ps3, Rps15a-ps8, Rps3a1, Rragd,
Cd36, Sfxn5, Sh3pxd2b, Sh3tc1, Shroom4, Siglech, Slamf9, Slc1a7, Slc43a2, Smad9, Smpdl3b, Snx13, Sox4, Spred1, Spry2, Stab1, Stk38l, Sult2a7, Svip, Tanc2, Tenm3, Tlr4, Tmcc1, Ttc23, Ttc28,
Ugt1a9, Usp34, Vgll4, Vipr1, Vps13a, Vps13c, Wt1, Xirp1, Zbtb20, Zbtb45, Zc3h8, Zeb2, Zfp1003, Zfp57, Zfp600, Zfp605, Zfp609, Zfp831, Zfp960, Zfp968, Zfp970, Zfp979, Zfp981, Zfp992, Zfyve16

Down-regulated or lower (250):
Ptgds, Nfx1, Lims2, Ccar2, Mn1, St3gal3, Crlf2, Kif1a, Irf1, Srd5a2, Agxt, Trim14, Itih5, Nipal3, Mx1, Rrbp1, Slc25a25, Uba7, R3hdml, Parp9, Pde9a, Irf9, Dnajc16, Iigp1, Acot11,
Ccdc125, Nup107, Gtf2ird1, Ddhd1, Slc35h1, Arhgef3, Srrm4, Slx1b, Ptpn4, Xpa, Dio1, Apoc4, Slc25a22, Itpka, Sort1, Ddx52, Sptbn2, Asap3, Ano8, Gtf2b, Ogfr, Micu1, Mup12, Ccnf, Trafd1,
Sack1f, Irgm1, G3bp2, Psmf1, Amot, Lonp2, Slc1a4, Vcp-rs, Rtp4, Mov10, Rtkn, Gm9797, Pkd2, Gm7889, Kcnk10, Gfap, Csf1, Arhgef10l, Pald1, Wfdc21, Grem2, Trim12c, Smyd5, Itih2, Gm7993,
Pxn, Gm17084, Intu, Gm15982, Cpd, Hsd17b2, Smim13, Ahsg, St6galnac4, Sh3bp4, Mab21l4, Zmym3, Pxylp1, Tstd1, Nab2, Ulk1, Cep152, Acy3, Faap20, Dyrk3, Gprc5c, Eva1a, Pdp2, Yipf1, Glud1,
Fzd6, Tsc22d4, Nans, Scrn2, Fabp5, Gm7984, Fbxo6, Ddx11, Pik3ap1, Rfc5, Cyp4a31, Il22ra1, Lox, Ccnj, Slc27a1, Arf3, Nptx1, Fbxo21, Trex1, Fndc3b, Mrnip, Srsf5, Slc22a7, Inf2, Grm8,
Mt1, Sall2, Slc2a8, Fam110a, Thap6, Tspyl4, Sars2, Prepl, Cdk5rap3, Grb14, Lrrc20, Thrap3, Nup54, Matn4, Lrrc8d, Rcl1, Sp5, Psmb10, RP23-234F23.1, Tusc1, Ncmap, Gbp6, Irgm2, Gpc1, 9030619P08Rik,
Rab11fip5, Tcp11l2, Znfx1, Tmco4, Adar, Ube2u, Marveld2, Nfix, Plxnb1, Nsun3, Alb, Niban2, Oga, Marchf9, Adgrf1, Lgals3bp, Sack1g, Gm14130, Scarb1, Camk2g, Parp3, Zfp951, Scnn1a, Rps4l, Capn2,
Lin9, Zkscan17, Gba2, Ifi47, Dhx58, 2900026A02Rik, Bend7, Ppp1r13b, Isoc2b, Ccdc162, Srebf2, Igtp, Maged1, Cct6b, Cyb561, Llgl2, Fam234b, Kcnab3, Atg2a, Zfp386, Nme7, Upf3b, Tbc1d2, Stat1, Reps1,
Tarbp1, Meiob, Farp1, Fras1, Rpsa-ps10, Vtcn1, Fam98c, Mrpl17, Xpnpep1, Fam20a, Ap4m1, Epb41l4b, Cep131, Slc39a13, Slc22a3, Socs3, Mx2, Sel1l3, Agtr1a, Csnk2b, Cpe, Oasl1, Pou6f1, Gm12250, Arl6,
Zc3hav1, Apol7b, Gm6548, Slc37a1, Rtl8a, Nemp1, Ccdc149, Lbp, Gsdmd, Mup1, Nif3l1, Tent5c, Apoa1, Tlr12, Blvra, Mcf2l, Slc2a1, Slc6a9, Notum, Soat2, Taf1b, Slc3a1, Elp2, Slc22a4, Smpd2

Study: GSE61875
